CPD003 PC3 6H-digoxigenin-10.0
Homo sapiens, Enrichr library LINCS L1000 Chem Pert

Set type: genes differentially expressed after treatment with a drug or compound
Resource: https://clue.io/

Up-regulated or higher (73):
ABHD2, ABHD4, ADAMTS7, AKR1B1, AMDHD2, APOE, APPBP2, ARHGAP28, ARID5B, ARIH1, ARTN, ASIC2, ATP1A1, ATP5MJ, ATXN10, ATXN2L, AURKA, BMP10, C11orf71, C2orf72, CA14, CACNA1I, CAPN10, CARMIL1, CASP6,
CAV2, CCDC59, CENPM, CENPS, CEP83, CERS4, CHD8, CHMP1B, CLDN15, CLDN7, CMPK1, CNPY2, CORO1A, CPNE3, CXCR3, CYP51A1, DHRS7, DICER1, EHD1, EHMT1, ELK4, EMC7, ENPP1, EPOR, ERG,
ESR1, F11R, FMO2, GAPDH, GOLGB1, H4C4, HADHB, JPT2, NOS3, ODAD2, PHKB, PKP3, PLXND1, PPIL2, PRCP, PRKAR1A, SBSPON, SLC14A2, SLC35F6, SPACA9, TBXA2R, UBQLN2, ZC3H7B

Down-regulated or lower (43):
LSM14A, TMEM50A, NRG1, ATP6V0C, HUS1, HHLA1, PFKL, CBFA2T2, MTMR4, INHBE, KNG1, MVB12B, CENPC, NPM1, CAT, NREP, DICER1, LAMA4, EPB41L1, LYRM1, RBKS, TAX1BP1, PRLH, NRL, EGF,
HSP90B1, KATNA1, PHGDH, SYNRG, BICD2, MELK, NAV2, CAD, RFC2, BSPRY, HSPH1, POU4F2, COCH, KXD1, NR2E3, CYP2A7P1, PVR, TMEM109
